CRCGN015_MCF10A.TP53.M_24H:F08
Homo sapiens, Harmonizome dataset Carcinogenome Chemical Perturbation Carcinogenicity Signatures

hexachlorocyclopentadiene 33.82 um perturbation at 24 h in MCF10A.TP53.M (Carcinogenome)

Set type: small molecule perturbation
Association: gene-small molecule perturbation associations by differential expression of gene following small molecule perturbation
Measurement: gene expression by L1000 assay

Increased expression (18):
PAF1, RAB11FIP2, ABCC5, MOK, TSPAN6, TLCD3A, GPATCH8, PDLIM1, COQ8A, STAT3, GSTZ1, MELK, DHX29, SAP30, DMBT1, FBL, MMP1, F13A1

Decreased expression (37):
HAT1 COG2 NSDHL ATP6V0B PPIC MSMO1 SGK1 CD81 MTFR1 SCRN3 DNAJC3 CDKN2B BCL2L11 ADGRB2 PLA2G4B SH3GLB2 EOLA1 CETN2 RAB3A GRWD1 SH3BGRL3 TNKS TEX11 RBM15B PEX7
ZBTB48 TAF13 CAPN9 SPRING1 LEFTY1 DYNC1I2 NLRP4 RNF41 GTF2F2 SPTLC3 CCNK CAB39L
